Organism: Homo sapiens
Source: KEA3, L1000FWD kinase drug targets library
Content: genes that change under drugs that target the kinase (L1000)

Genes (411):
STK26, WWC3, PRDX2, SERPINI1, TUBB6, CHIC2, ATMIN, DNAJB6, LEFTY1, NEDD9, SRPX, FOSL2, CPA3, TNC, KYNU, STUB1, AKR1C2, NR4A2, ELF3, LRRC17, CTTN, SPAG5, DDIT3, PDS5A, TNFAIP2,
GAS7, CLDN3, PSD3, F2RL1, VCAN, LSM5, LITAF, ITGA7, PLEKHF2, ID2, GJA1, SLC5A6, CDH11, SLC7A7, RARA, DHRS7, ZMYM5, CCN3, POLR1C, NUAK1, PDE4D, FMOD, ELP1, NR2F1, IER3,
TACSTD2, ACAT2, LONP2, TMEM176B, NEFL, S100A8, FBLN1, PDGFRA, CCR1, EMP3, SEC14L1, COL2A1, PTN, MARCHF6, EFCAB14, GOT2, IL1RAP, EPB41L4B, ZC3HAV1, DNAJC9, PELI2, ECM1, SNAI2, FSCN1, MYO6,
PSIP1, HIVEP2, TRAK2, SLC6A8, TFF3, ARG1, STK17B, BCL11A, SLAMF7, RIN2, FXYD5, SYNE3, PLK1, IFRD2, DRAM1, DDIT4, GADD45B, NCK1, ADIPOQ, SLC4A4, TUFT1, ARHGAP6, MAN1A1, PDGFC, AKR1C3,
CEMIP2, CSTA, APOC1, MEF2C, CHST2, ITPR2, ZFP36L2, CXCL10, CRISPLD2, SLC39A8, LIMCH1, IGL, BMP2K, RARRES1, PTGIS, SIK1, FYB1, FKBP11, CCNE2, IFI44, NHERF1, SCNN1A, CD24, SPINT2, PLPPR1,
EYA1, RBM34, KRT19, AEBP1, NRIP1, XIST, PI3, SACM1L, ADGRG6, NIBAN1, LGALS1, GEM, ATF3, FASTKD5, TBX3, LDLR, DCN, CLDN18, CAPN6, PEG10, ADD3, ZFAND5, ZNF91, PLSCR1, FADS2,
POLG2, IER2, NFIL3, JAG1, HES1, TCP1, PHLDA2, DUT, VIM, TXNL4B, PER1, PPP1R15A, ZBTB16, HOXA5, DLC1, MAGEA6, RIPOR1, KDELR3, PDP1, LOXL1, MRPL57, PRKCB, CD3D, NAMPT, CAMK2N1,
GNG11, DVL3, WSB2, CFLAR, UGCG, FMO2, ITGB1BP1, CDR2L, CLDN4, SLC16A3, ARHGAP29, MICALL1, PAPSS2, FXYD1, ATXN1, TPD52L1, GSTM3, COMP, COL1A1, NRN1, EGR3, SYBU, SDC4, PCSK5, APPBP2,
IFITM3, SORL1, TSPAN7, NR4A1, FGG, JUNB, FCER1G, DUSP2, SOX4, RHOB, GPATCH8, NT5E, IGFBP7, RBBP6, CD2, CHI3L1, TIMM9, PPM1B, KLK5, SFRP4, LAMP2, STK17A, PTGS2, WFDC1, SEPTIN10,
GBP1, NT5DC2, EGR1, NFKBIA, AGAP1, FBXO11, CEACAM8, NEFH, LGALS3BP, HSDL2, TIMP1, FEM1B, LRRC41, LY6E, PTPRD, TNS3, GADD45G, ADCY3, TM4SF1, BHLHE41, CEBPA, GZMB, PIK3R1, SNCA, SRGN,
EREG, LYPD3, KCNN4, LGALS3, CPE, ZFP36, CDC42BPA, RRS1, RAB14, EMP1, PEG3, TMT1A, RBM4B, ACACB, AKR1C1, CXCL5, DLK1, NRCAM, TRAK1, MSN, DCX, MSMB, DOCK10, AGL, EFEMP1,
MRPS2, ELOVL2, IGKC, ADH1B, HAL, IFNGR1, AGA, CCDC6, CADM1, DSP, COLEC12, PCCB, SRC, PTCH1, ALOX15B, SFRP1, RAB11FIP1, PKM, HLA-DQA1, SORD, CLU, AREG, TOX3, KLF6, EGR2,
ABHD11, CXCL11, MAP1B, MMP12, RRP8, SCD, TSC22D1, MMP9, GCNT3, PRKCH, PDE10A, G0S2, CD200, PSMD2, CD14, KIAA0040, ALDH6A1, SLC38A1, SLC7A11, CLCA1, KIF14, PODXL, IGLL1, KHDC4, SLC1A1,
SKAP2, AGTPBP1, FXR1, KDM2A, ZCCHC24, ADAM28, RFC2, VSNL1, SOD2, FGFR4, PRRC2C, FABP5, TLCD3A, EPCAM, CXCL9, KLF2, ANXA3, TMEM45A, APOL1, APOL2, FADS1, CYB5A, FOSB, TGFBR3, MAGEA3,
SLPI, PROM1, LYN, ARID5B, TNFRSF11B, TBL1X, H1-0, COL7A1, HOXB7, ETS2, PSPH, CDKN1C, MYC, ARF6, SELENOP, ITGA6, MTHFD1, PLAC8, TBP, CFI, MPO, HSPA8, JUN, CEBPG, SRPK2,
COL14A1, DMAC2L, CKB, IFITM1, PTGER4, IRS2, PSMD11, ATP1B1, LYRM4, SLC11A2, FABP4, HSPA1A, VTCN1, BASP1, CEBPB, ABCA8, PIP, SCGB2A2, TRAM2, IFRD1, DMBT1, CTSZ, CLIC4, FAM30A, ACAT1,
CCNF, PPL, CENPU, KLF10, KIF20A, PDGFA, TOP2A, MAP7, GNAQ, CXCL14, KLK7

Set: PIK3CA.PIK3CD.PIK3CG CPC014 HEPG2 6H:BRD-K95901403-001-01-1:10
